# BRD-K13390322_AT-7519_BT20_3_h_1.11_um

Organism: Homo sapiens
Source: Harmonizome dataset LINCS L1000 CMAP Signatures of Differentially Expressed Genes for Small Molecules
Set type: small molecule perturbation
Association: gene-small molecule associations by differential expression of gene following small molecule perturbation
Measurement: gene expression by L1000 assay

Increased expression (33):
- GREM1 (gremlin 1, DAN family BMP antagonist)
- ETV1 (ETS variant transcription factor 1)
- CYP4B1 (cytochrome P450 family 4 subfamily B member 1)
- CFB (complement factor B)
- POLE2 (DNA polymerase epsilon 2, accessory subunit)
- NMU (neuromedin U)
- IFI6 (interferon alpha inducible protein 6)
- CFH (complement factor H)
- TSPAN13 (tetraspanin 13)
- 1060P11.3
- RUBCNL (rubicon like autophagy enhancer)
- CEACAM6 (CEA cell adhesion molecule 6)
- FLRT2 (fibronectin leucine rich transmembrane protein 2)
- STEAP1 (STEAP family member 1)
- OLFM4 (olfactomedin 4)
- PXDN (peroxidasin)
- BCHE (butyrylcholinesterase)
- ISG15 (ISG15 ubiquitin like modifier)
- PFKM (phosphofructokinase, muscle)
- CCND2 (cyclin D2)
- BST2 (bone marrow stromal cell antigen 2)
- PAPSS2 (3'-phosphoadenosine 5'-phosphosulfate synthase 2)
- TMEM47 (transmembrane protein 47)
- PTPRC (protein tyrosine phosphatase receptor type C)
- PTPRE (protein tyrosine phosphatase receptor type E)
- TBC1D4 (TBC1 domain family member 4)
- NREP (neuronal regeneration related protein)
- TUBA1A (tubulin alpha 1a)
- KCNMA1 (potassium calcium-activated channel subfamily M alpha 1)
- LAPTM4B (lysosomal protein transmembrane 4 beta)
- XAF1 (XIAP associated factor 1)
- SCG5 (secretogranin V)
- CTSH (cathepsin H)

Decreased expression (40):
ABHD4, ADM, AKR1B10, AQP1, ATF3, BAMBI, BASP1, CANT1, CDC25A, CDCA4, CDKN1B, CEBPD, CITED2, CXCL12, CXCL14, DDIT4, DLC1, DNAJB1, DUSP4, DUSP5, FOSL1, FZD7, GADD45A, IER3, JADE2,
JUN, MARCKS, MED13, NFKBIA, NRIP1, RHOB, SCGB2A2, SERTAD2, SPEN, STC1, TFAP2A, TFF3, TSC22D2, YTHDF1, ZFP36
